CPC014 MCF7 6H-BRD-U44618005-10.0
Homo sapiens, Enrichr library LINCS L1000 Chem Pert

Set type: genes differentially expressed after treatment with a drug or compound
Resource: https://clue.io/

Up-regulated or higher (47):
ADAM20, AMACR, ANAPC5, ANXA2P2, APMAP, ARHGAP28, ASPH, BATF, BHLHE40, BLTP1, BTF3P11, C1orf56, CA12, CARMIL1, CASP6, CAST, CBFA2T2, CCND2, CD84, CDC14B, CDC42EP1, CDC45, CRYZ, DSG2, ECD,
EI24, EP400, FBL, GPER1, H2BC4, IDUA, IER3, IL16, INKA2, NAXD, NOTCH1, PROS1, PXMP2, SLC38A6, SLC38A7, SRPK3, TAF1A, TANC2, TP53BP1, TRIM13, UCP3, VCAM1

Down-regulated or lower (15):
DKK3, RAC2, POU4F2, CLIP1, MIR9-1HG, GOSR1, PCMT1, PPP2R5B, PSMA2, FDFT1, SESN1, HLA-DMA, POLD4, SFI1, AFF1
